# CPC004 PC3 24H-paclitaxel-10.0

Organism: Homo sapiens
Source: Enrichr library LINCS L1000 Chem Pert
Set type: genes differentially expressed after treatment with a drug or compound
Resource: https://clue.io/

Up-regulated or higher (72):
ABCA5, ABCA6, AKAP13, AKR1C3, ARIH1, ARSD, ATP2B3, ATP6V0A1, ATXN10, CCND2, CFAP68, COPS7B, COPS8, CUL4B, CYP51A1, DDO, DMWD, DNAJB4, DNMT1, DTX2, EI24, EMC7, EPOR, ERG, ETF1,
FBXO7, GABPB1, GCLC, H2BC4, IDS, IFT122, IL17RC, INKA2, INTS9, IVD, LAMB4, LHCGR, LINC00574, NCR1, NPEPL1, NQO2, ODR4, OGT, OTUB1, P4HA2, PAX8, PCLAF, PGAM1, PHKB, PIGF,
PKLR, PLPBP, PPP1R13L, PPP1R14B, PRPF18, PSMB5, PTMA, PTPN21, PWP1, RAD50, REEP4, RPA1, RREB1, SFRP1, SOX11, ST3GAL6, TAF1A, TAFAZZIN, TBC1D1, TJAP1, WNT7A, WSB2

Down-regulated or lower (53):
ACTB, AGXT, AMZ2, ARTN, B3GALT1, BBIP1, BCAT1, BLK, BMP8A, BPESC1, C1D, CASKIN2, CD81, CDT1, CENPN, CEP135, CEP97, CES3, CHD3, CHN2, CIB2, CLN3, COL8A1, CREBBP, DHRS2,
DSP, DUSP3, ELK4, ESR1, FBLN2, FOLH1, FZD1, GAP43, GLUL, GNL3L, GREM1, IKBKE, LSR, MELK, MYL9, PIP4K2B, PSMA7, RRN3, RUVBL1, SIRT5, SNU13, SYPL1, TM9SF3, WDR26, ZNF783,
ZNF79, ZNHIT2, ZNHIT6
